Organism: Mus musculus
Source: Enrichr library RNAseq Automatic GEO Signatures Mouse
Set type: genes differentially expressed between conditions of a GEO RNA-seq study

Up-regulated or higher (250):
Fut7, 1700012B07Rik, Cnrip1, Cd200r1, Serpina3f, Hrh4, Nlrp1a, Nod2, Vill, Trpm6, Tff1, BC064078, Cish, Icos, Tmprss4, Rbm47, Smoc2, Gpr55, Grhl1, Lancl3, Cntln, P2rx7, Rai14, Tcp11x2, B4galt4,
Crmp1, Il23r, Ifitm2, Tmem176a, Klrb1b, Lipo3, Hc, Tmem176b, Plcd1, Sostdc1, Hnrnpll, Rora, Misp3, Niban2, Fam20a, Ccr4, Il17re, Ahi1, St3gal2, Apol10b, Ccr6, Erich3, Crppa, Sh3gl3, Morn4,
Ccr1, Bmp7, Slc27a6, Cyfip1, Epb41l4a, Gpm6b, St6galnac6, Cldnd1, Cyp51, Ramp1, Ppfibp1, Tg, Trat1, Ablim3, Casp1, Synj2, Serpinf1, Bmal1, Cd4, Nek6, Dock4, Il7, Adcy1, Dpy19l3, Arc,
Synpo, A930011G23Rik, Rorc, Oaf, Ramp3, Zfp870, Gtsf1, Ptger4, Acot12, Timp2, Tnfsf14, Fads1, Maf, Tbc1d31, Il1r2, Cxcl10, Ebi3, Phldb2, Itgae, Dgat1, Galnt9, Snai2, Col6a5, Coro2b, Adam15,
Gm5127, Klf12, Cep290, Baz2b, Xkr6, Ric3, Ttn, Lysmd2, Tdrkh, Emp1, Mmp10, Nxpe2, Dkkl1, Cpd, Sqle, Ccn4, Pla2g4f, Zfp939, Rad54b, Dcun1d4, Cxcr5, Tnc, Il2ra, Capg, Matk,
Fam20c, Irf5, Slc68a1, Cybb, Zbtb7b, Gm773, Cd40lg, Rnf43, Aim2, Hormad2, Ogdhl, Dhrs3, Akr1c12, Cd200, Lzts1, Rnf19a, Scart1, Cass4, Cyp2s1, Il9r, Enpp2, Tiam1, Tns2, Colq, Ahr,
Ddx25, Naip6, Cysltr1, Ptpn5, Nlrp1b, Nrp1, Mif4gd, Cchcr1, Fam110a, Anxa1, Penk, Ces2c, Ptpn7, Tktl1, Ptprk, Comt, Cd83, Susd2, Krt83, Scin, Mtmr7, Ralb, Ablim2, Arfgef3, Gcnt1,
Batf, Rhbdl3, Podnl1, Trib2, Ankrd35, Slc6a13, Krt17, Serpina3g, Hpse, Ube2l6, Tnfsf11, Pcbp3, Slc24a2, H1f0, Fam124b, Il1r1, Npdc1, Csrp2, Itga7, Ccl1, Gtf2ird1, Tbc1d4, Slc15a3, Rgs1, Nav2,
Igfbp7, Cpne7, Plk3, Thsd7b, Dapp1, Lama3, Slc7a10, Slc39a4, Spsb3, Cphx1, Nebl, Msl3l2, Pdzk1ip1, Cry1, Myh3, Ifi211, Tmem154, Ttc39c, Rps6ka6, Tax1bp3, Gm11692, Ccr8, CR936839.1, Kit, Ube2q2l,
Ifi27l2a, Plcb4, Lrrc49, Mtmr10, Sec16b, Kcnk1, Il2, Wnt6, Igflr1, Ccdc184, Apbb2, Abat, St6galnac2, Dpysl5, Slamf1, Vipr2, Tnfrsf25, Tnfrsf4, Trip13, Wnt10a, Slc43a3, Egr2, Bace2, Actg2, Nhsl2

Down-regulated or lower (250):
Pilrb1 Atp1b3 Crlf3 Ncf1 Hdac7 H4c17 Ifitm10 Pdk1 Acss1 Dglucy Kri1 Nob1 Slc11a2 Tmem131l Treml2 Rhobtb2 Plscr3 Rasa2 Pde2a Vipr1 Wwp1 Adpgk Gramd4 Ddx10 Pus7l
Haao Dennd3 Abhd11 Ptpn12 Pwp2 Klk8 Fcgrt Rpl9 Ccr7 Tsr1 Gm15500 Endog Pced1b Bend4 Golim4 Acp5 Ppm1h Ddx3y Plac8 Il6st Pim2 Jak1 Kat2b Mybbp1a Mta3
Cd8b1 Fam241a Nop14 Tspan4 Me2 Cdyl2 Dgka Lamp1 Hvcn1 Sesn1 Mgat4a Dcaf6 Pcsk4 Elovl7 Mmut Ly6c2 Sell Socs3 Ighm Tut4 Rcn3 Nfe2l2 Rflnb Gm20696 Mrpl30
Rnf138 Pik3r5 Zfp296 Dzip1 Ppp3cc Cd72 Rps4x Eif2s3y Grk6 Thada Pde3b Mylip Tent5a Prxl2c Chd7 Ifi206 Slfn1 Foxp1 Impdh1 Mrpl23-ps1 4930453N24Rik Gramd2b Pik3ip1 Atp8b4 Klf3
Gemin5 Wdr46 Srm Slc7a5 Slc16a1 Malt1 Stx2 Myc Tmem42 Acad10 Herc3 G0s2 Rras2 Tcp11l2 Slc16a5 Eef2k Polr3b Dyrk2 Slc9a7 Sfxn3 Tlr7 Il10rb Tmem37 Armc7 Hsd17b8
Gm10275 Ust Siah1a Rack1 Ppm1j Scml4 Rnf157 Sh3bp5 Ddx21 Prmt3 Tbxa2r Pip5k1c Rundc3b Txnip Il6ra Ifi208 Gaa Fgf13 Ccnq Evl Actn1 Apobr Dnajc15 Eeig2 Izumo4
Clcf1 Degs2 Igfbp4 Arl5c Sec24a Pdk2 Pltp Yeats2 Cul9 Polr1b Gm15427 Pgs1 Samd3 Oxct1 Klrd1 Pkp4 BC094916 Neurl3 Itgb3 Vps37b Ap1m2 Nsg2 Adgrg5 Lef1 Crim1
S1pr1 Gart Stx16 1700025G04Rik Nat10 Pik3cd Mettl9 Atp11b Aldh6a1 Satb1 Ldlrap1 Dapl1 Noc3l Cd27 Zfp512b Pus1 Rreb1 Clybl Eef1a1 Nudt19 Slc37a1 Nrarp Slc12a7 Eef1b2 Aqp9
Fam78a Sidt1 Ttc13 Bcl2 Itm2a Mri1 Acss2 Plcg2 Rapgef6 Cd55 Rpl36a-ps2 Adrb2 Trdc Tanc1 Gpatch4 Slc44a2 AW549877 Katnb1 Gm9794 Acsf2 Smap2 Nol8 Sipa1l2 Flot1 Txk
Polr3e Cnr2 Pomgnt2 Map2k7 Recql5 Bach2 Rrp12 Galk1 Snx9 P3h4 Nod1 Ugcg Usp28 Tada2b Rgs11 Ppp1r14b Epsti1 Gzmm Enpp4 Il4ra Sgk1 Tm6sf1 F2r Btbd2 Tmem181a

Set: Methyltransferase G9A Silencing Helper GSE101730 1
Study: GSE101730
